# STK38L knockdown 96h A375

Organism: Homo sapiens
Source: Enrichr library L1000 Kinase and GPCR Perturbations
Set type: genes differentially expressed after knockdown, knockout, mutation or overexpression of the named gene
Resource: https://clue.io/

Up-regulated or higher (300):
ADTRP, ICOSLG, HUWE1, ACVRL1, OR6A2, WRNIP1, KLHL29, RBM25, IQCK, TBX1, SIM2, PDX1, TXNRD2, MAGOH2P, TRBV10-2, MC5R, MEGF6, SLC25A30, IL21, GAS8-AS1, LINC00574, RAD21L1, HRH2, SMG7-AS1, GPR75,
KLHL1, IFT38, ASIP, PUS7L, PREX2, RAD52, MTMR10, BCO1, PYHIN1, KCND3, ADGRF1, ATOSB, RPH3AL, RPL39, OR7E24, IFNA2, LOC100131825, CHRNA10, LGALS13, RARB, CAPN11, KCNC4, PAX4, ZNF764, ACR,
MMP27, SMARCA2, RAD51B, KRT33B, SYK, KCNA1, FLJ20712, PLEKHG6, CRHR1, DICER1, MKRN3, KCNA4, KDM4D, CHRNB3, ZNF696, STAM2, ZNF197, ARHGAP28, FEZ2, OR7A17, PCDHGA9, RNPS1, GABRR1, KRT3, IL5RA,
NUFIP1, PVT1, HR44, PVRIG, CAMKK2, ABCC9, EDDM3A, TMLHE, RNF41, KRT35, TUBB7P, AVPR1A, DDO, NKRF, DEPDC5, SHOX, DLG2, HMHB1, ZNF343, IMPG2, PLCB2, RPS23, FOXH1, ZNF507, HLCS,
SENP2, SLC9A5, PRR5, LIN7C, TGFB3, OR7A5, CCT8L2, ERC1, ZNF550, PPARD, CAMK2B, GUCY1A2, CDH22, GABRA4, MRE11, RPLP0, MAPK4, PDZD7, KRT36, SLC25A21, CAMKV, GPR45, FGF5, TERT, UBOX5,
VDR, ZNF280A, MTF1, ZBED1, TAAR5, RPS15, EDDM3B, DLGAP2, RRP8, HLA-DRB4, GPR12, ZNF221, RHCE, KCNA10, MIEF1, SGCD, LOC100130331, RAB40A, NSUN3, STK38, CLCC1, LINC02249, DCAF4, CHRNG, PCDHA2,
QTRT2, NR2C2, GJA9, PDE6H, ZNF235, F11, TAF1C, OMG, SLC34A1, HOOK2, ELAC1, OCM2, IFT54, TACR3, SENP6, TRIP11, CYP2C19, DCAF13, RERGL, PPBPP2, RPS6, RBM17, KCNIP2, SP3P, OR7E19P,
KCNV2, RNMT, PLAAT2, MTERF4, ADCY10, NAALADL1, XIAP, BMP15, CRISP1, KRT19P2, PAX1, B3GALT5, KRT84, ZC2HC1C, CASR, TRPC7, LOC729164, GRM5, VN1R1, NECAB2, BAHD1, DGCR6L, SIGLEC8, FCGR1A, ABCD1,
SNAPC5, KIF2A, CRYGB, ELK4, MYO15A, TJP1, SPATA31C2, KDM8, GAD2, SCMH1, GRIN2B, KIF25-AS1, CNOT4, TCF20, CCNT2, IRGQ, AMOT, BICDL1, CTIF, CFAP46, OR5I1, ZBTB14, NTRK3, FBXW10B, RNF17,
KIAA0509, RRH, DMC1, RAC2, ROCK2, PDE10A, NPFF, NRAS, PDHX, OR2F2, HIGD1B, CA7, ACTG1, FGF22, ADAM7, BCL10, TECTA, SCN2B, IGSF9B, PCDHGB6, HABP4, CACNA1A, BCL2, UBXN1, ATP2B3,
LINC00472, MC2R, GPX5, URB1, NPVF, QTMAN, RSU1, MBL1P, FMO6P, HIC2, ZHX3, GPR6, XYLB, NPY4R, FAM90A1, SLC8A1, PASK, RNLS, STXBP2, RNF6, RS1, SEC63, TAS2R3, MAGI2, GPR50,
ZNF225, RPL7A, CRB1, KCNMB3, MYO3A, ASMTL-AS1, FCN2, USP2, DRP2, KCNJ4, LMF1, SLC5A4, EPM2A, SMIM2, PRAMEF12, CACNG3, CD22, LOC400084, PRKAG2, ZNF460, EFR3B, SLC30A4, ALX3, CYP2U1, OR12D3

Down-regulated or lower (300):
ABCA2, ABCG4, ACOT9, ACSM1, ADAM18, ADGRG1, ALKBH4, ALLC, AMBP, ANKHD1, ANP32A-IT1, ANXA7, AP5S1, ARHGAP35, ARMH3, ATF6, ATP5ME, ATXN2L, ATXN7L1, AVPR1B, B3GALT1, BAG3, BOK, BRD8, BRSK2,
BUD31, C3orf18, C6orf15, CA5BP1, CADPS, CAST, CCNB1, CDC14A, CDK13, CDKAL1, CEACAM3, CEP152, CFL1, CLTCL1, CNGB1, COQ8B, CRCP, CREG1, CROCCP3, CRYBA1, CSF2, CSNK1A1, CT62, CUL2, CUL3,
CYLC2, DAG1, DBF4B, DCLK2, DDR1-DT, DENND1C, DHX15, DIAPH1, DIS3, DISC1, DKFZP586I1420, DNAAF8, DNAJB5, DPY19L1, DRD3, DSCAM, DSTNP2, DVL2, EFCAB14, ELP1, EML3, ETFB, F2RL2, FABP2, FAM106A,
FAM110D, FAM153A, FAM186A, FAM3A, FASLG, FASTKD2, FBXO24, FBXO42, FDPS, FLJ11292, FNDC8, FOXC2, FOXL1, FOXN1, FRMPD1, FRS3, GABRG3, GABRR2, GALK1, GAPDH, GIGYF2, GNAT1, GNAT3, GNG10, GNL3LP1,
GOLGA2P5, GPR135, GSG1, H2AX, H2BC14, H3C3, H6PD, HDAC6, HIRIP3, HNRNPH3, HOXC13, HSD17B7, HTATSF1, HTR4, HTT, IBTK, IGH, IL3, INSL6, IP6K1, JRK, KDM2A, KDM4C, KHDC4, KIR2DL2,
KIR3DL3, KIR3DS1, KIR3DX1, KPNA6, KTN1, LDHB, LENEP, LFNG, LGALS1, LINC00260, LINC00474, LOC100128640, LOC100131298, LOC100507164, LOC157562, LOC647070, LONRF3, LPAR4, LRAT, LSM5, MAGEC3, MANBA, MAP2K7, MAST1, MED16,
MED4, METTL25B, METTL2B, MFSD11, MINDY2, MLLT10, MPHOSPH8, MRPL52, NDUFA2, NDUFB11, NDUFC1, NEUROD2, NEUROG1, NEUROG3, NFATC2IP, NFRKB, NLRX1, NPHP1, NPR2, NPRL2, NSUN5, NSUN5P2, NUDT7, NUP54, OGFR,
OPRD1, OR10C1, OTULINL, PAFAH1B2, PANK4, PBOV1, PCYT1B, PDIA2, PDS5A, PGAM1, PHF20, PI4K2A, PI4KB, PITPNM3, PLOD3, PLXND1, POGZ, POLR2J2, PON1, PPIA, PPP2R3C, PRCP, PRDM14, PRKAA2, PRKCE,
PRR34, PRSS23, PSD4, PSIP1, PSMB2, PSMB8, PSME1, PTGER1, PUM1, QRICH1, RASSF8, RCE1, REEP5, REXO2, RFC1, RGS6, RPL18, RPL19, RPL23A, RPL32, RPL35A, RPL37, RPL37A, RPL7, RPLP1,
RPN1, RPS10, RPS12, RPS15A, RPS16, RPS27, RPS2P45, RPS3A, RUNX2, RWDD1, S100A13, SBNO1, SCN11A, SCNM1, SEC61B, SERGEF, SETD1A, SH2B1, SH2D3A, SH3PXD2A, SKP1, SLC14A2, SLC26A6, SLC4A5, SMO,
SOX14, SPATA6L, SPTLC3, ST3GAL4, ST8SIA2, STMN3, STRADA, SYNGR4, TACO1, TAFAZZIN, TAX1BP1, TBX5, TBX6, TCEA2, TCP10L3, TEX11, TIMELESS, TIMM50, TIMP1, TMEM63A, TMEM94, TMT1A, TOP3A, TOP6BL, TPT1,
TREX2, TRIM62, TRPC3, TUBGCP4, TWF2, UBAP2L, UBE2L6, UNC45A, UNC93A, USP48, VIM, VPS41, VPS50, WAC, WDR59, XCL1, XRCC2, ZBTB17, ZBTB7B, ZBTB7C, ZC3H7B, ZC4H2, ZNF208, ZNF646, ZNF821
